Gene list: AD-85-ME82_10uM
Species: Homo sapiens
Database: Harmonizome dataset NIBR DRUG-seq U2OS MoA Box Gene Expression Profiles
Description: Dose=10uM, 15-O-Desmethylascomycin (Novartis, 6450137)
Link: https://pubchem.ncbi.nlm.nih.gov/compound/6450137
Set type: drug perturbation
Association: gene-drug perturbation associations by differential expression of gene following drug perturbation
Measurement: gene expression by RNA-seq

Increased expression (114):
RPLP1 C19orf33 FAU ID3 MT1E MYL12B RPL38 UBC CRYAB RPS14 RPS3 RPS15 RPL18A RPL15 ID1 RPLP2 MZT2B ATP6V0B RPS21 RPS19 S100A2 MYL2 GSTP1 RPS27 RPL37
RPL28 UBA52 ROMO1 RPL37A SSR4 RPS29 KISS1 UQCR11 MT2A S100A9 TMEM258 TMSB10 MRPL52 NDUFA11 RPS10 DNPH1 YIF1B RPS9 MZT2A UBL5 S100A6 COX5B TIMM13 RPL35A TMBIM6
LAMTOR4 NDUFA9 PSMB3 PSMB6 COX8A POLR2L RPS5 TMEM256 NDUFB4 COX6B1 ZNHIT1 RPL31 MYDGF RPLP0 OAZ1 IL18 RPS18 GUK1 TGM2 LRRC75A ATP5MF SNRPD2 UQCR10 CHURC1-FNTB RPL13A
MRPL14 MRPL33 SCARA3 LGALS1 RPS11 CD63 POLR2F PRDX5 CITED2 ATOX1 RHOC BLOC1S1 MDFI MRPL41 MTLN MYH7 DTYMK NME1 SNU13 NOP16 C12orf57 ATP5MG RPS17 COX7A2 IFITM3
DDTL HIGD2A RPL19 CISD3 TIMM10 BLVRB HSPA8 BOLA2B NDUFA2 NAA38 RPL41 OST4 ETHE1 UQCRQ

Decreased expression (24):
- MYL6 (myosin light chain 6)
- ZNF740 (zinc finger protein 740)
- PKM (pyruvate kinase M1/2)
- JDP2 (Jun dimerization protein 2)
- HNRNPA2B1 (heterogeneous nuclear ribonucleoprotein A2/B1)
- MCM3 (minichromosome maintenance complex component 3)
- PRPF19 (pre-mRNA processing factor 19)
- PHGDH (phosphoglycerate dehydrogenase)
- ANLN (anillin, actin binding protein)
- POTEF (POTE ankyrin domain family member F)
- PPDPF (pancreatic progenitor cell differentiation and proliferation factor)
- NFKBIA (NFKB inhibitor alpha)
- INTS4 (integrator complex subunit 4)
- RBPJ (recombination signal binding protein for immunoglobulin kappa J region)
- PPM1G (protein phosphatase, Mg2+/Mn2+ dependent 1G)
- MAGED1 (MAGE family member D1)
- DNMT1 (DNA methyltransferase 1)
- RRM2 (ribonucleotide reductase regulatory subunit M2)
- PRRC2B (proline rich coiled-coil 2B)
- KPNB1 (karyopherin subunit beta 1)
- SF3B6 (splicing factor 3b subunit 6)
- SPARC (secreted protein acidic and cysteine rich)
- NDN (necdin, MAGE family member)
- EXOC3 (exocyst complex component 3)
